Organism: Homo sapiens
Source: Harmonizome dataset Tahoe Therapeutics Tahoe 100M Perturbation Atlas
Set type: drug perturbation
Association: gene-drug perturbation associations by differential expression of gene following drug perturbation
Measurement: gene expression by RNA-seq

Increased expression (100):
NRG1, CYP1B1, ERRFI1, EFNA5, HMGA2, FTL, ZSWIM6, STC2, PLIN2, MRPS6, SEMA4A, RABGEF1, SQSTM1, B2M, RPL35A, RAI14, IFI27, ZFP36L1, AKAP12, CD55, INTS6, LIMCH1, FOSB, HERC4, SLC5A3,
DUSP6, IGFBP3, HSP90AA1, ZC3HAV1, KCNMA1, AGPAT4, RPS8, GPATCH2L, RND3, AKAP9, HLA-B, ACTG1, ARIH1, RPL37A, SFTPA2, RPS2, CLIP2, RFX2, GLIS3, S100A10, ASPH, IFI6, LOC102724023, PITPNC1, LRRC23,
SLC38A2, EGR1, CAMK1D, NFATC2, FTH1, PDIA3, TGFB1, GOLGB1, PDE4D, RASAL2, ENO2, RPL31, TTC3, UBAP2, RPS27, MYADM, ATP1B1, GFPT1, CUX1, POU2F2, ADIPOR2, IL6, GRB10, EIF1, MAPKAPK2,
TNRC6C, RFX3, TTC19, BNIP3, PPIB, DSTN, RPS6, SERPINE2, SLIT2, TRIP11, SOX4, CCDC138, SGMS2, GPC6, PRSS23, CRY1, FOS, ENO1, DNAJA1, SOX9, IGFBP5, TPT1, PALLD, S100A9, MX2

Decreased expression (100):
NAMPT, HSPA5, UBC, HIF1A, MYH9, CANX, AHR, OGA, NPM1, PTGS2, PRRC2C, RPS27A, SMAD3, RBPJ, EEF2, ERO1A, MAP4K4, UBR5, ELL2, RNF145, MCTP2, NEK7, OSMR, PCBP2, ZNF292,
ETNK1, MARCHF6, APP, CTNNB1, CXCL8, GPCPD1, FNBP1, ARL6IP1, SUCO, NRIP1, CENPF, HNRNPU, CTNND1, CAB39, PABPC1, GAPDH, POLR2A, SPTBN1, WAC, RICTOR, HSP90AB1, TM9SF3, MAP3K2, TFG, CDC73,
PTMA, RBM39, ITGB1, S100A6, RHEB, PELO, MKI67, NUCKS1, EPS8, COPA, HELZ, SOD2, HNRNPA2B1, TMSB10, HUWE1, FLNA, SPAG9, PTK2, SPRED2, TRIO, WDR45B, XPO1, ZFAND3, EIF4A1, NUP58,
NAP1L1, UGCG, SMG7, SYNJ2, CALU, ASPM, TNFRSF10B, KDM3A, USP3, HNRNPH1, SMOX, TXNRD1, ATP2B4, LOC112694756, LCORL, TOP2A, RAD21, TGFBR2, SPRED1, TPR, PPP1CB, PPFIBP1, MNAT1, ZFR, FOXO3

Gene list: MK-8353_SW 900
MK-8353 perturbation in SW 900 cell line (Tahoe Therapeutics)
